# scoulerine-5536

Organism: Homo sapiens
Source: Harmonizome dataset CMAP Signatures of Differentially Expressed Genes for Small Molecules
Set type: small molecule perturbation
Association: gene-small molecule associations by differential expression of gene following small molecule perturbation
Measurement: gene expression by microarray

Increased expression (98):
- CCL2 (C-C motif chemokine ligand 2)
- SAYSD1 (SAYSVFN motif domain containing 1)
- ZFYVE9 (zinc finger FYVE-type containing 9)
- ALDOB (aldolase, fructose-bisphosphate B)
- JHY (junctional cadherin complex regulator)
- BIN1 (bridging integrator 1)
- RIMS2 (regulating synaptic membrane exocytosis 2)
- SKAP1 (src kinase associated phosphoprotein 1)
- JADE2 (jade family PHD finger 2)
- EFNB3 (ephrin B3)
- CD300A (CD300a molecule)
- MCOLN1 (mucolipin TRP cation channel 1)
- PCCA (propionyl-CoA carboxylase subunit alpha)
- RFPL1S (RFPL1 antisense RNA 1)
- CD247 (CD247 molecule)
- CHRNA2 (cholinergic receptor nicotinic alpha 2 subunit)
- XIAP (X-linked inhibitor of apoptosis)
- MT1F (metallothionein 1F)
- DPF1 (double PHD fingers 1)
- TRIB2 (tribbles pseudokinase 2)
- HOXA7 (homeobox A7)
- CYP2C9 (cytochrome P450 family 2 subfamily C member 9)
- FAM30A (family with sequence similarity 30 member A)
- PWAR5 (Prader Willi/Angelman region RNA 5)
- RIMS3 (regulating synaptic membrane exocytosis 3)
- SUGP1 (SURP and G-patch domain containing 1)
- TEX14 (testis expressed 14, intercellular bridge forming factor)
- DRD2 (dopamine receptor D2)
- MYCNOS (MYCN opposite strand)
- LPAR6 (lysophosphatidic acid receptor 6)
- MAGEA6 (MAGE family member A6)
- RAB35 (RAB35, member RAS oncogene family)
- ATF6B (activating transcription factor 6 beta)
- ZYX (zyxin)
- PRKCH (protein kinase C eta)
- ANK1 (ankyrin 1)
- KANK1 (KN motif and ankyrin repeat domains 1)
- TOX (thymocyte selection associated high mobility group box)
- NPR3 (natriuretic peptide receptor 3)
- MAP4K1 (mitogen-activated protein kinase kinase kinase kinase 1)
- ATG13 (autophagy related 13)
- DGCR8 (DGCR8 microprocessor complex subunit)
- TRD (T cell receptor delta locus)
- NCAM1 (neural cell adhesion molecule 1)
- SLC30A3 (solute carrier family 30 member 3)
- PHF7 (PHD finger protein 7)
- CFP (complement factor properdin)
- SLC17A7 (solute carrier family 17 member 7)
- RPL23AP53 (ribosomal protein L23a pseudogene 53)
- LRRC23 (leucine rich repeat containing 23)
- CEP68 (centrosomal protein 68)
- SH3BP2 (SH3 domain binding protein 2)
- CPED1 (cadherin like and PC-esterase domain containing 1)
- SIRT3 (sirtuin 3)
- KCNS1 (potassium voltage-gated channel modifier subfamily S member 1)
- SRRT (serrate, RNA effector molecule)
- SPTBN5 (spectrin beta, non-erythrocytic 5)
- PRODH2 (proline dehydrogenase 2)
- KCNN4 (potassium calcium-activated channel subfamily N member 4)
- ADAMTS13 (ADAM metallopeptidase with thrombospondin type 1 motif 13)
- KPLCE (KPRP N-terminal and LCE C-terminal like protein)
- ACTL8 (actin like 8)
- NRSN2 (neurensin 2)
- UNC93A (unc-93 homolog A)
- AKAP17A (A-kinase anchoring protein 17A)
- EVPL (envoplakin)
- USP22 (ubiquitin specific peptidase 22)
- NRN1 (neuritin 1)
- ALOX12P2 (arachidonate 12-lipoxygenase pseudogene 2)
- TAPBP (TAP binding protein)
- ZNF771 (zinc finger protein 771)
- HPCA (hippocalcin)
- DNPEP (aspartyl aminopeptidase)
- HHAT (hedgehog acyltransferase)
- B3GNT3 (UDP-GlcNAc:betaGal beta-1,3-N-acetylglucosaminyltransferase 3)
- HFE (homeostatic iron regulator)
- OSMR (oncostatin M receptor)
- WNK1 (WNK lysine deficient protein kinase 1)
- HECW1 (HECT, C2 and WW domain containing E3 ubiquitin protein ligase 1)
- TCP10L (t-complex 10 like)
- BCL11B (BCL11 transcription factor B)
- SBNO2 (strawberry notch homolog 2)
- NFYA (nuclear transcription factor Y subunit alpha)
- MFAP2 (microfibril associated protein 2)
- TADA3 (transcriptional adaptor 3)
- ABHD6 (abhydrolase domain containing 6, acylglycerol lipase)
- ADRA1D (adrenoceptor alpha 1D)
- CCPG1 (cell cycle progression 1)
- RPS6KA2 (ribosomal protein S6 kinase A2)
- MFGE8 (milk fat globule EGF and factor V/VIII domain containing)
- MBD1 (methyl-CpG binding domain protein 1)
- TIMP3 (TIMP metallopeptidase inhibitor 3)
- PAX2 (paired box 2)
- KLF6 (KLF transcription factor 6)
- SERPINB13 (serpin family B member 13)
- CCDC121 (coiled-coil domain containing 121)
- WWP2 (WW domain containing E3 ubiquitin protein ligase 2)
- RPL7 (ribosomal protein L7)

Decreased expression (97):
H2AC13, EFNA3, LAX1, CYP2J2, PEX26, FBXL2, RNF43, CLCN5, AKR1C3, DCAF13, RTL10, ZBED1, FURIN, BAHCC1, SIK1, RNF122, DUSP2, SLC12A5, MYL5, MAGEH1, LZTR1, ZSCAN31, EPB41L5, CHKB, SLC22A4,
LINC00115, H2AC14, PRELID3A, LRRC20, ERN2, FAM110B, RAC3, TMEM242, CLDND1, AFF4, ZNF696, CHML, CENPC, BCORL1, PCSK7, SP140L, CBX4, KLF11, RCOR3, ZNF329, SH2B3, SLC44A1, CSNK1E, PTK6, TCTN1,
BIRC7, GIT1, VWA1, ZNF141, METTL16, SNHG20, NECTIN3, SEMA4D, RLN2, MAP1S, PITX2, ZNF573, CASP8AP2, ZNF83, EXOC5, PIK3R5, GPATCH2L, PGBD5, CFAP44, NT5DC3, CCDC186, C8ORF60, POTEKP, GCNT1, RAB23,
FANCC, ZNF492, ZNF211, NUDT6, WDR62, PGPEP1, IRAK4, SEMA4A, CLDN15, PLEKHM2, CUEDC1, DYNC2H1, CBR4, H2AC16, OSGEPL1, ARAF, SPACA9, NR1H2, NECTIN2, SLC16A10, SSBP3, OR7E156P
